Gene list: BCL2A1
Organism: Homo sapiens
Source: Harmonizome dataset LINCS L1000 CMAP CRISPR Knockout Consensus Signatures
Set type: gene perturbation
Association: gene-gene associations by differential expression of gene A following perturbation of gene B
Measurement: gene expression by L1000 assay
BCL2-related protein A1. This gene encodes a member of the BCL-2 protein family. The proteins of this family form hetero- or homodimers and act as anti- and pro-apoptotic regulators that are involved in a wide variety of cellular activities such as embryonic development, homeostasis and tumorigenesis. The protein encoded by this gene is able to reduce the release of pro-apoptotic cytochrome c from mitochondria and block caspase activation. This gene is a direct transcription target of NF-kappa B in response to inflammatory mediators, and is up-regulated by different extracellular signals, such as granulocyte-macrophage colony-stimulating factor (GM-CSF), CD40, phorbol ester and inflammatory cytokine TNF and IL-1, which suggests a cytoprotective function that is essential for lymphocyte activation as well as cell survival. Alternatively spliced transcript variants encoding different isoforms have been found for this gene. [provided by RefSeq, Jul 2008] (NCBI Entrez Gene Database, 597)
Link: https://ncbi.nlm.nih.gov/gene/597

Increased expression (250):
LTF, S100A8, LCN2, PTGS2, S100A9, MMP7, CRYAB, BMP4, CHI3L1, PCP4, HERPUD1, SERPINB2, TM4SF1, KLK11, GABRP, NFATC3, HSPA1A, RNF167, TACSTD2, DKK1, FHL1, NXN, GPX3, PEG10, SLPI,
TGM2, NIBAN1, CRABP2, G6PD, CXCL1, CLEC2B, APOD, PDZK1IP1, S100A12, AZGP1, PPP1R15A, TUBA4A, HMGCS1, CHIC2, ALOX5AP, CDC42EP3, RASGRP1, CITED2, IFRD1, KLK5, TGFB1, SORBS2, HDAC9, PLBD1, DUSP5,
KRT7, KRT15, TTN, IL1RN, ITGAM, TAX1BP3, S100P, RTN2, DES, FGFR1, GSTA4, TGFBI, CCL20, STAM, SERPINB8, CST6, ACSL1, CTSH, CXCL8, CD69, OLFM4, SLC38A1, GJA1, PGC, CHAC1,
PTPN7, IFI44L, NAMPT, TPM4, AMOTL2, ANXA3, PROM1, QPCT, INPP4B, RGCC, HACD1, RIT1, CCL4, CD59, KRT23, AKAP12, ACSL4, DNAJB9, NMU, NKG7, MBNL2, SOX9, KCNMB1, MAGEH1, KRT14,
CAV1, CKM, SCEL, STK26, SLC7A11, FLRT3, ASNS, BBOX1, INHBA, ACOT9, ACTC1, CCNG2, FABP7, GLS, GPR65, DSG1, MALL, EMC6, CHI3L2, BCL2A1, RGS2, PDLIM2, LCK, GYG1, PDLIM4,
DYNLL1, STK38L, ALDH3A2, VLDLR, XCL1, PON3, LSP1, ACSL3, CEACAM6, ZBED2, KLK10, HPGDS, SLC25A4, SYNM, TUFT1, HS2ST1, PLAT, CWH43, ATP6V1D, ATF7IP, LIMK2, KLHL41, CNTN1, MB, EGR2,
AKAP8L, MOSPD1, TCTA, JCHAIN, USP3, SPAG16, AOPEP, OLFML2A, CEACAM8, IFIT1, MLPH, SMPX, ADCY7, NEU1, IFNG, ACTN1, ARHGEF3, ACP3, EFEMP1, IFI44, ATF3, CFB, NSG1, GADD45G, DUSP14,
STC2, IFITM3, TMEM267, WWTR1, ARMCX3, PLK2, NCAM1, MAPK6, HSPB8, ARF4, GPR88, FKBP1A, CXCL5, RAB5IF, TFPI2, TSPO, RAB7A, JUNB, SOAT1, PXDC1, PKM, FNDC3B, GRN, CYP24A1, CD34,
C1GALT1, FLNA, GNLY, ALDH3B2, WASL, KRT10, IL6, TIMM9, RBM42, ALDH1A3, SLN, PKIA, NOX4, SH3GLB1, CDK8, SMAD7, EIF2AK3, DHX40, LIF, HBEGF, YBX3, FCN1, BACH1, KRT16, SGCE,
ACTN4, NMT2, SMURF2, CRCT1, AHNAK2, CALML5, FGR, NR4A2, CRISP3, PFN2, CRTAM, ETF1, SMPDL3A, ZNF146, NRBF2, GEM, PRF1, TIPARP, FPGS, GZMB, IFT57, LGALS8, XIC, MX1, RRAGD

Decreased expression (250):
SPRED2, WASHC4, TMT1A, CARMIL1, NTS, OLFM1, CEACAM5, SELENOP, HOXC6, TFF3, RBBP4, CASP2, EIF5A, PCDH9, CPT1A, FKBP5, HNRNPL, EIF2S3, ENPP1, COL10A1, ZNF652, TFF1, FGFR3, NPY1R, EPCAM,
CDH1, ARHGEF40, ITM2C, MAP7, HMGB3, NPIPB3, STT3A, SORL1, ASPN, ADD3, GAS1, NPTX2, DLK1, NTRK2, CDH17, HEPH, NAAA, KRT8, ROBO1, C7, ISYNA1, PBX1, HELLS, THY1, MYG1,
KRT20, PPARG, CTNNB1, ATP5MC2, ATP8B1, TMBIM6, CHEK2, PEBP1, PRKDC, ANXA6, PABPC4, INSR, PPP3CA, SYBU, MRTFB, DAXX, TXLNA, CLEC11A, CTR9, TFDP1, CPS1, PCOLCE, THYN1, MAGEA3, SLC20A1,
GTF2H2B, GINS1, MEIS1, MTARC1, RAB40B, FBN1, ARFGEF1, CCNF, ADCY1, IARS2, GUCY2C, SLC27A2, LTBP1, METRN, NUTF2, BHLHE41, EIF4B, AFF1, HMGB1, SPARC, LDB2, COG7, SCD, HADHA, ZCCHC14,
FABP1, AEBP1, R3HDM2, PLSCR4, NNMT, ARL6IP1, CXCL14, SF3A3, LEFTY1, DHFR, LRRC15, PAN2, VPS28, RRS1, AUTS2, GPA33, SMARCC1, HOXB6, GAA, PSMC3, ANPEP, GUSBP3, ACVR1B, MSANTD2, CBX5,
CSE1L, FANCI, CFD, SPRR3, DCPH1, HAL, ADIRF, EPRS1, FBP1, COASY, ZBTB16, HNRNPA3, UGT2B15, FIS1, RMND1, NUP107, ZNF721, MCM4, ZMYND8, CCL21, NME3, TMEM63A, GNA14, TBL1XR1, SOD1,
MUC2, DOCK1, POGLUT1, GPX4, CFDP1, PSMD11, ZNF532, TBC1D16, RGS5, ABCG2, SYT1, ABCC5, MMP12, LARS1, FAM13A, CHST1, ALDH5A1, CAMK2N1, PIP4K2C, AHCY, PHACTR4, SLC37A4, NANOG, DKK3, CYP2B6,
PAPSS2, NEMP1, NUCKS1, LIN28A, BRCA1, GRAMD1C, ZNF160, BLNK, PTPRN2, ADAM28, RBM34, NCAPD3, CBR3, SIDT2, CXCL12, PDE2A, IGFBP5, MCF2L, ETS2, HSBP1, ZC3H4, CSAD, HSD17B8, SHTN1, RPS26,
B3GNT1, FKBP9, GLB1, FBXO21, CRIP1, PTGES3, ADAT1, ZC3H13, BEX1, CRHBP, TMEM223, STEAP3, WDR6, MSLN, CUTC, CFAP298, FCGBP, DNASE1L3, NAP1L3, LETMD1, MAST4, PLSCR3, PRKAR2B, PAQR4, EIF3G,
ITPK1, NPTXR, COL5A2, SMARCA2, ECI2, SLC3A1, RET, TIMELESS, CDKN1B, NELL2, ATP5PD, PRDX2, LIG1, KDSR, NUP43, DALRD3, ESYT1, GABRB1, ALDOB, ARHGAP32, RNFT2, MIS18A, CGA, MLEC, TMPRSS4
